CPC009 HA1E 6H-BRD-K34711351-10.0
Homo sapiens, Enrichr library LINCS L1000 Chem Pert

Set type: genes differentially expressed after treatment with a drug or compound
Resource: https://clue.io/

Up-regulated or higher (89):
EHD2, TBC1D1, PPFIBP2, HSPH1, TM4SF1, TAF4, THY1, RGS9, ITGB1BP1, CDHR1, TGFBR2, DICER1, KDM4A, HDAC6, ACO2, KIAA0894, HTR3A, MELK, PWP1, ACTL7A, TADA3, PLCE1, KDR, PCDH7, SYNRG,
DTNA, FOXC2, PDE4DIP, GAPDH, CXCL9, LOC145678, IDUA, MEAK7, PTK2B, GYS1, XRCC4, PPP2R5D, HAVCR1, SLC27A3, IFNA14, DKC1, ANK2, JUN, NEMP1, CLCNKB, PDLIM4, ASRGL1, CEP76, LILRB3, KCNK5,
DKFZP434A062, IFI44L, IGHM, TF, POLD4, IGFALS, SNCA, TAPBPL, H2BC8, NR4A3, CASKIN2, ERLIN1, HNRNPA3, NCK1, RNF34, JMJD7, AGER, PSG3, HSP90B1, KRT31, OGFRL1, SMYD3, TJAP1, IGFBP1, FAM149B1,
CTF1, INVS, PHC1, TG, DDR2, ADH5, IL12A, IL27RA, CDH3, CA4, ZNF586, TDRD3, PRPF18, C5

Down-regulated or lower (37):
- PPIL2 (peptidylprolyl isomerase like 2)
- CEACAM5 (CEA cell adhesion molecule 5)
- HLA-DMA (major histocompatibility complex, class II, DM alpha)
- CPSF7 (cleavage and polyadenylation specific factor 7)
- AP1M2 (adaptor related protein complex 1 subunit mu 2)
- NALF2 (NALCN channel auxiliary factor 2)
- PLS3 (plastin 3)
- GGA1 (golgi associated, gamma adaptin ear containing, ARF binding protein 1)
- ARTN (artemin)
- SLC38A6 (solute carrier family 38 member 6)
- ZNF821 (zinc finger protein 821)
- TOP2A (DNA topoisomerase II alpha)
- DPYD (dihydropyrimidine dehydrogenase)
- DNAH9 (dynein axonemal heavy chain 9)
- ATXN7L1 (ataxin 7 like 1)
- CD40 (CD40 molecule)
- ZNF91 (zinc finger protein 91)
- FAM131B (family with sequence similarity 131 member B)
- DYNC2LI1 (dynein cytoplasmic 2 light intermediate chain 1)
- AIMP2 (aminoacyl tRNA synthetase complex interacting multifunctional protein 2)
- GPAA1 (glycosylphosphatidylinositol anchor attachment 1)
- FAM120A (family with sequence similarity 120 member A)
- EPHB6 (EPH receptor B6)
- BUB1 (BUB1 mitotic checkpoint serine/threonine kinase)
- CCDC81 (coiled-coil domain containing 81)
- BCAT1 (branched chain amino acid transaminase 1)
- PLP1 (proteolipid protein 1)
- NOSIP (nitric oxide synthase interacting protein)
- HNRNPL (heterogeneous nuclear ribonucleoprotein L)
- DRAM1 (DNA damage regulated autophagy modulator 1)
- CAPRIN2 (caprin family member 2)
- STK10 (serine/threonine kinase 10)
- CLINT1 (clathrin interactor 1)
- ASIC2 (acid sensing ion channel subunit 2)
- EPHA3 (EPH receptor A3)
- ARID5B (AT-rich interaction domain 5B)
- RUVBL1 (RuvB like AAA ATPase 1)
